# Immunophenotyping Outcomes Pdx-Derived Tnbc GSE100669 2

Organism: Homo sapiens
Source: Enrichr library RNAseq Automatic GEO Signatures Human
Set type: genes differentially expressed between conditions of a GEO RNA-seq study

Up-regulated or higher (250):
ACTA2, ADAMTS15, ADAMTS18, ADAMTS9, ADD2, AHCY, AJAP1, ANLN, ANP32E, AQP1, ARHGAP11A, ARHGAP22, ARMCX2, ASF1B, ASPM, ATAD2, AURKA, AURKB, BARD1, BICC1, BIRC5, BLM, BRCA2, BRI3BP, BRIP1,
BUB1, BUB1B, C6orf141, CCDC3, CCNA2, CCNB1, CCNB2, CCNE2, CDC20, CDC25A, CDC25C, CDC45, CDC6, CDC7, CDCA2, CDCA3, CDCA5, CDCA7, CDCA8, CDK1, CDKN2C, CDKN3, CDT1, CENPA, CENPE,
CENPF, CENPK, CENPM, CENPN, CENPU, CEP55, CHAC2, CHEK1, CHST6, CKAP2L, CKS2, CLN6, CMAHP, COCH, COLGALT2, CRABP1, CSPG5, CTNNAL1, CXCR4, CYP2AC1P, DDIAS, DEPDC1, DEPDC1B, DHFR, DIAPH3,
DKK3, DLGAP5, DNER, DNMT1, DNMT3B, DTL, E2F1, E2F7, E2F8, ECT2, ELOVL2, ELOVL5, EMILIN3, ESCO2, EXO1, F5, FADS1, FANCI, FBXO5, FEN1, FKBP5, FOXM1, FUT8, GAL, GALNT14,
GAS2L3, GGCT, GINS1, GINS2, GINS4, GJA1, GLDC, GMNN, GNB4, GPC3, GPC4, GRIN2B, GTSE1, GUSBP3, H2AX, H2AZ1, HASPIN, HELLS, HJURP, HMGB2, HMGB3, HMMR, HNRNPM, IGFBP2, IMPA2,
INA, IQGAP3, ITGA9, KIF11, KIF14, KIF15, KIF18A, KIF18B, KIF20A, KIF23, KIF2C, KIF4A, KIFC1, KLHL13, KNL1, KPNA2, KREMEN1, LAMA4, LGI2, LMNB1, LMNB2, LRP4, LSM4, MAD2L1, MCM10,
MCM2, MCM3, MCM4, MCM6, MELK, MFSD2A, MKI67, MMP16, MTFR2, MTHFD2, MYBL2, MYC, NCAPG, NCAPH, NDC80, NEIL3, NEK2, NME1, NME1-NME2, NMU, NRCAM, NUDT11, NUF2, NUSAP1, ODC1,
OIP5, ORC1, OTULINL, PBK, PCNA, PIGW, PIMREG, PKMYT1, PLBD1, PLCH1, PLEKHS1, PLK1, PLP1, POGLUT3, POLA2, POLQ, PPIL1, PRC1, PRIM1, PRPS1, PRR11, PSAT1, PTTG1, RACGAP1, RAD51,
RAD51AP1, RAD54L, RAN, RASGRP1, RCC1, RMI2, RNASEH2A, RRM2, RUMY1, RUMY2, RUMY3, RUMY4, SACK1D, SGO1, SGO2, SHCBP1, SHISA3, SKA3, SNRPD1, SNRPF, SOX11, SPAG5, SPC24, SPC25, SPDL1,
TACC3, TCF19, THBS2, TK1, TMEM132E, TMPO, TOP2A, TPX2, TRIP13, TROAP, TSPAN13, TTF2, TTK, TUBA1B, TYMS, UBE2C, UBE2S, UBE2T, UCHL1, UHRF1, WDR62, WDR76, XRCC2, ZNF367, ZWINT

Down-regulated or lower (250):
RIPOR2, FOSL1, IPCEF1, RASD2, CACNG4, ICAM1, B3GNT3, PLEKHG1, CA13, INPP5D, C3, RAB11FIP1, MERTK, INHBA, RNF207, NWD1, PCDHGC3, CRISP2, RGS6, ALOX15, IL34, SH3RF2, TFCP2L1, ATP6V0A4, RHOU,
LIPH, BCL6, NTRK3, ALPK3, EFNB2, ANGPT1, CITED2, THSD4, S100A6, MUC15, AQP3, RP13-104F24.1, NDRG1, TNFSF10, TTC21A, UNC13D, ZNF185, MMP7, DOCK5, ITGB7, LOXL4, ARHGEF10, ALCAM, PTPRU, MLPH,
PRICKLE1, ALS2CL, EMP1, FXYD5, S100A2, STAT2, CFB, KRT81, ADM, TLR2, C1orf116, CRABP2, SLC13A2, PLAU, TNFAIP2, KRT80, DNAAF1, ZFP36L1, EPAS1, KIAA0513, AC013264.1, ITGA10, SAMD4A, MAFF, RHCG,
TPCN1, PLAAT3, SULF2, A2ML1, CALCOCO1, WNT5B, SCUBE3, AP000769.1, CACNA1F, KRT14, RP11-903H12.5, S100P, SECTM1, SLITRK6, NGEF, KIAA1671, AHNAK, C2orf72, PRSS12, CXCL16, LBH, ARL4C, L1CAM, SYDE1, KDR,
INAVA, ABCA1, S100A4, SLC2A12, KRT15, RASAL2, BMP6, VEGFA, APBB3, AHR, FBXO32, RARRES1, PIM1, USP54, ACSF2, TGFB2, ATP2B4, KIAA1217, KLK5, B4GALNT2, LY75, PLEKHM1P1, WSB1, HS3ST3B1, AZGP1,
C15orf62, ABCC3, EDN2, STON1-GTF2A1L, GALNT5, GLP1R, PRDM1, CTSS, MXD1, PMEPA1, SLC34A2, WIF1, LRRN1, GAB1, LCN2, RUNX2, MAP3K8, EVA1A, AHNAK2, ASS1, ADGRF1, LTBP1, PPL, RGS2, SCNN1A,
TMEM139, TMEM45B, EFHC1, RUNX1, CCN2, PDZK1IP1, ADIRF, PSORS1C1, ARHGAP27, COL17A1, IL6R, GPRC5A, KRT19, SYT8, CD14, LPIN1, NCCRP1, ROR1, MISP, TNS1, EHD2, SPNS2, COL5A2, MB, YPEL3,
ATXN1, C2, PRSS22, CTD-2192J16.17, CRIM1, SFXN3, COL16A1, KRT16, AZGP1P1, COXFA4L3, H2BC8, RBMS2, TRIP10, ITGA3, PLEKHA6, MSLN, ABLIM3, DAPP1, PIK3C2B, FOSL2, CYP1B1, GRHL3, CALCRL, C5orf46, FMO2,
MYOF, B4GALNT3, PRR15L, GSN, CCDC136, MBNL2, C6orf132, FAT1, ELF3, CCL28, KRT17, KRT16P3, INHBB, FOXQ1, NFKBIZ, SUSD6, KRTAP21-1, ALDH1A3, KRT9, PCDHGC5, TMPRSS3, CDKN1A, MACC1, TRIM29, PLA2R1,
BHLHE40, INSR, ARFGAP3, GAREM1, IGFBP5, RNF39, GABRP, FUT3, AMY1A, TNFSF15, HIPK2, KLF4, GJB7, TMEM213, AMY2B, NBEA, PKD1L2, EGLN3, CEACAM6, TBX19, SEC16B, SAT1, RAP1GAP2, MUC16, SLC4A7

Study: GSE100669
